Organism: Homo sapiens
Source: Enrichr library LINCS L1000 Chem Pert
Set type: genes differentially expressed after treatment with a drug or compound
Resource: https://clue.io/

Up-regulated or higher (50):
AKR1C1 PGAM1 HLA-DPB1 CD74 KCNMA1 QPRT SCP2 KCNK3 LEF1 ST6GAL1 RUBCNL POSTN IDH2 TGFB1I1 CETN2 HLA-DRA CD59 WDTC1 PECAM1 ESRRG A2M TGFBI ACAA1 CAV1 LAPTM4B
SELENOP H1-2 SPARC MMP9 LIMCH1 TIMP3 FKBP1B MAGEA3 EIF5A SMC1A THY1 SNAP25 TFAP2B PADI2 MAGEA6 COL11A1 IGHM LOXL2 GUCY1B1 ECHDC2 TCF4 COL3A1 ARF3 COL1A2 IKZF1

Down-regulated or lower (90):
GABPB1, HES1, F3, CDC25A, NRIP1, GADD45B, IER5, TFF3, DUSP5, ENC1, SPRY2, NFIL3, KLF9, NR4A2, ZFP36L2, AURKA, NOTCH2NLA, DUSP4, DDIT4, MUC5AC, CLU, DBF4, JADE2, RHOB, CITED2,
HMGA2, NET1, HOXA1, DUSP6, XBP1, SLC20A1, BTG1, FAS, SFRP4, BAG3, IER3, FOSL1, ADRB2, SERPINB2, TBP, SORL1, MAFF, CEBPB, JUNB, TIPARP, NAV3, BMP4, ARL4C, DUSP2, IER2,
ADM, CDKN1B, NFKBIA, EIF1, INSIG1, GAL, CHIC2, JUN, CCNF, MCL1, SPINK1, SERTAD2, SMAD3, DYRK2, DNAJB1, WEE1, SUPV3L1, BHLHE40, IRS2, BAMBI, PLK2, NUP62, MAT2A, SNAI2, SIK1,
DKK1, EIF5, PPP1R15A, TGIF1, MUC5B, PTGER4, RPP38, MYC, ADO, PMAIP1, JUND, KLF2, SUV39H1, KLF4, KLHL21

Gene list: LJP006 MDAMB231 3H-AT-7519-0.37
